E2f3 KD mouse GSE24594 sample 475
Mus musculus, Enrichr library Gene Perturbations from GEO

Study: GSE24594
Set type: genes differentially expressed after knockdown, knockout, mutation or overexpression of the named gene
Resource: http://www.ncbi.nlm.nih.gov/geo/

Up-regulated or higher (307):
Fam107b, Cav2, Areg, Gsn, Tmed2, Sparc, LOC100503721, Prmt1, Ubc, Nap1l1, Rell1, Srp54a, S100a16, Col1a1, Uba2, Tuba4a, Tmed3, Csprs, Ccnd1, Pgk1, Slc4a7, Ldha, Rpl7a, Jpt1, Atp5po,
Col3a1, Lpo, H2ac23, Slc60a1, Gbp2, Mdk, Dnase1, Tnc, Psmb4, Itm2b, Parl, Prtn3, Krt27, Gpr15lg, Myh1, Eif4g2, Ctla2a, Snx17, Cxcl9, Slc25a5, Cbr2, Pnpla8, Rpl23a, Ubb-ps, S100a14,
Eef1b2, Btg1, Tuba1a, Krt18, Ebag9, Pfn1, Myadm, Plet1, LOC630855, Tchh, Slc15a2, Cd44, Apoe, Nras, Wap, Igkv8-30, Ly6a, Acta1, Ahnak, Isyna1, Tmem176a, Gdpd3, Serpine1, Mdh2, Morc4,
Lbp, Fos, Igtp, Smim14, Rps15a, Snrpe, Paics, Eif3f, AW209491, Mki67, Ubald2, Errfi1, Sec11c, Igfbp2, Srsf5, Col1a2, Glycam1, Cdc20, Krt19, Atp5f1b, Hbb-b1, Cyp2f2, Gm8203, Mela, Ndrg1,
2310065H11Rik, Bpifa2, Tsc22d1, Septin9, Thbs1, Crip2, Aldoa, Wdr77, Mup7, Mrps6, Csde1, H3f3b, Mknk2, Akr1a1, Rps6-ps2, Ero1a, Cldn4, Ctsh, Cldn3, Ighg1, Fxyd3, Cp, Dazap2, Slc2a1, Edem3,
Rpl36al, Rpl36a, Slc25a3, Gpx4, Pip, Hsd3b7, Mcm4, Actr2, F13a1, BC094435, Trim33, Col2a1, Psme4, Capns1, Padi3, Hspb1, Igh-VJ558, Esrp1, Crlf1, Bglap2, Pdk4, Alox12e, Lsm8, Rplp1, Phc2, Slc20a1,
H19, S100a6, Tpt1, Casp3, Ranbp1, Fads1, Oat, Rhoc, Saa1, Jchain, Syne4, St7, Ly6c1, 2700079J08Rik, Ltf, Scgb2b27, Basp1, Atp5pb, Ddx20, Tgtp1, Asns, Crabp2, Cyrib, Rps29, Iqgap1,
Rps2, Ier3, Msn, Gde1, Igkv6-23, Oaz1, Hmgn1, Anapc5, Rad21, Rpl7, Ccl6, Nfkbia, Alyref, Prb1b, Tgfb3, Tnnc2, Atp1a1, Rtn4, Capza1, Psmd2, Derl3, Cct5, Slc38a2, Rplp0, Tmem223,
Dcpp2, Hspd1, Ogfrl1, Tmbim6, Tcim, Sub1, Cdt1, Amy1, Rap1a, Mif, Cav1, Lamc2, Pls3, Anxa1, Tram1, Eef1a1, Vcp, Krt8, Wfdc12, Dmkn, Chi3l1, Mt2, Selenop, Mcm7, Tslp,
Wfdc2, Saa2, Clca2, Tceal8, F3, Cxcl1, Emp1, Ubr5, Cks1b, Gm5805, Sat1, Anln, Tmem176b, Ccn2, Cnih4, Capza2, Anp32b, Dsp, Ccdc6, Hba-a2, Fcgbp, Kxd1, Cd14, Anxa3, Rpl37rt,
Prdx6, Dcaf13, Birc5, Ppia, Saraf, P4hb, Slc16a1, Ndufb9, Rb1, Scd1, Eif5, Txndc12, Lcn2, Psmb3, Gm13363, Pkm, Gja1, Pabpc1, Tmsb4x, Timp1, Gm16136, Tbrg1, Myc, Rbm3, Hmgn2-ps1,
Rasgrf1, S100a10, Gm11847, Iigp1, Serinc3, Vdac1, Tubb5, Mup5, S100a8, Mcm6, Sfmbt2, Manf, Myh4, Col4a5, Plp2, Tspan13, Tes, Nudt4, Actg1, Fn1, LOC100505088, Serpinb6a, Ecm1, Crip1, Scgb1b27,
Tagln2, Met, Psmd14, Retreg1, Cox6c, Pttg1

Down-regulated or lower (293):
Abcg2, Abhd5, Acat1, Acp5, Acsl1, Acsl5, Actb, Actn4, Akap12, Akt1, Aldoc, Amd1, Ammecr1l, Ap3s1, Apoc1, Aqp5, Arl5a, Atp5f1a, Atp5f1e, Atp5mc1, Atp5mf, Atp6v1b1, Atp6v1c2, Atp6v1g1, Aup1,
B2m, Bid, Bnip3, Brk1, Ca3, Ca6, Cald1, Calm1, Cat, Ccne2, Ccng1, Cct7, Cd68, Cd74, Cd81, Cdc16, Cdh11, Ceacam1, Cfd, Chchd10, Chchd4, Ciao2a, Cidea, Ckmt1, Clint1,
Cmas, Col6a3, Cox4i1, Coxfa4, Cpxm1, Creg1, Csn1s1, Csn1s2b, Csn3, Cst6, Ctps1, Ctsb, Ctsc, Ctsl, Ctsz, Cul1, Dbi, Ddit4, Dennd11, Dgkz, Dock9, Duoxa1, Dynll1, Echs1, Eef1g,
Eid1, Eif2s3x, Eif4a2, Eif4b, Emb, Emc3, Emg1, Emid1, Eras, Erdr1x, Etfrf1, Etnk1, Etv1, Fabp3, Fabp5, Fam3c, Fasn, Fau, Fbln2, Fkbp4, Foxa1, Fth1, G0s2, Gapdh, Gldc,
Cycs, Gm10335, Gm16374, Gm4076, Gm5526, Gm5643, Gm6402, Gm6788, Golga7, Gpnmb, Gpr137b-ps, Gpx1, Gpx3, Gsto1, H2-Aa, H3f5, Hexb, Hibadh, Hk2, Hnrnpc, Homer2, Cpd, Hspe1, Id2, Idh3b, Ifitm3,
Igfbp3, Igfbp5, Il17b, Irs1, Irx1, Itm2c, Jagn1, Klk1, Klk1b9, Klk6, Klk7, Kras, Krt14, Krt6a, Krt6b, Lalba, Lao1, Laptm4a, Ldhb, Lilrb4a, LOC100048552, Lpl, Ly6d, Lyz2, M6pr,
Mgp, Mgst1, Mmp12, Mmp13, Mogs, Morf4l2, Mpc1, Mpc2, Mrpl32, Mrpl39, Mrps33, Mrto4, Ms4a7, Psap, Muc15, Mucl1, Mybbp1a, Myl6, Naca, Ndufa13, Ndufa2, Ndufa3, Ndufa5, Ndufa6, Ndufa8,
Ndufa9, Ndufb4, Ndufb5, Ndufc1, Ndufc2, Ndufv2, Nedd4, Nme1, Nop10, Nop2, Npm1, Npm3-ps1, Nr4a1, Nrep, Pcbp1, Pclaf, Pcna, Pebp1, Pgd, Phb1, Phb2, Pla2g7, Plekhb1, Plin3, Pno1,
Ppib, Ppid, Prol1, Psma2, Psmg2, Ptcd3, Ptprf, Pygl, Rab5if, Rack1, Rangrf, Rbm7, Reep6, Rheb, Rhoj, Rpia, Rpl10a, Rpl13, Rpl17-ps10, Rpl17-ps9, Rpl22, Rpl22l1, Rpl31-ps12, Rpl36, Rpl39,
Rpn1, Rps10, Rps11, Rps15, Rps17, Rps27rt, Rps3, Rps3a1, Rps8, Cd36, Scarb2, Serbp1, Sftpd, Spp1, Shf, Siva1, Skap2, Skp1, Slc29a1, Snorc, Snrnp27, Snrpb, Snrpd2, Snrpg, Snu13,
Snx1, Snx5, Socs2, Sparcl1, Sptan1, Mucl2, Srsf1, Ssbp1, Stac2, Stk26, Suclg2, Tab2, Tax1bp1, Tbca, Tesc, Tfrc, Thbs2, Thrsp, Timcc, Tkt, Tma7, Tmem165, Tmem47, Tomm20, Tomm5,
Top1, Tpi1, Trf, Trim25, Trim27, Trps1, Tspan12, Tspan3, U2af1, Ube2e1, Uqcrc2, Uqcrfs1, Uqcrh, Vdac2, Xbp1, Xist, Ybx3
